Organism: Homo sapiens
Source: Enrichr library LINCS L1000 Chem Pert Consensus Sigs
Set type: genes differentially expressed after treatment with a drug or compound
Resource: https://maayanlab.cloud/sigcom-lincs/#/Download

Up-regulated or higher (246):
FHL1, TGFBI, GASK1B, FXYD1, COL4A5, MT1F, DUOX2, CH25H, CX3CR1, PON2, DNM1L, PTPRM, BPHL, DKK3, CD2, MSX1, EPHA3, KCNJ15, HPGD, SAMHD1, FAM171A1, PTGS2, HAT1, ITGA2, TMEM45A,
FGFR3, DNAJA3, CLIC2, LEFTY1, CHST7, PCSK5, MPZL2, RNASE6, ETS2, BCL11B, PLAC8, ZW10, AKR1B1, OTULINL, MT1G, ACKR3, ID1, NXN, PTHLH, FST, AKR1C1, IFI6, SERPINF1, DERA, CXCL14,
CEACAM1, KDM5D, ODC1, KRT20, CRK, CEACAM7, OAS1, CHIC2, ADI1, KRT6A, DKK1, CCL5, LGR5, LMO3, AK4, GPC3, PHB2, FXYD3, CNPY3, PTPRD, EPHA4, IFITM1, TGM2, IFIT1, F2R,
SLC15A2, S100A8, MFNG, NETO2, FABP1, IFI44L, WFDC1, A2M, DLC1, LSM5, MAP3K11, FZD5, PIR, TPSAB1, STXBP2, CST3, AFP, MMP7, UGT2A3, AKR1B10, FZD10, AQP3, AKR1C3, TNNC1, GAREM1,
CXCL1, KLF5, LPAR6, GLIPR1, HERC6, IGF1, BIN1, PTPRN2, GPX2, PI3, APOA1, TNFSF10, PLEKHA5, AKR1C2, FGL2, FLRT3, TCIM, ADGRG6, PERP, RTN1, ITGA6, CXADR, TPSB2, CD34, UCHL1,
MX2, WNT5A, SCO2, FOXF2, ISG15, TRIM36, TGFBR3, EFEMP1, SLC26A3, HBB, TFPI, IL32, ABLIM1, BMP2, BEX3, IL33, HPGDS, LAMP3, ADAMTS1, CD52, MX1, C4BPA, ASRGL1, USP13, RBMS1,
NRGN, XAF1, FOSL1, SULT1A1, DCK, FRZB, SOWAHC, HSPB8, PRKCQ, IL7R, YARS2, TGFBR2, TOX3, TUBB2A, ATP5F1D, S100A9, MFAP4, PLSCR3, REG1B, DCN, THBD, IL6ST, MYCL, OAS2, OLFM4,
CRELD2, P2RY14, STEAP1, IFI44, AKIRIN1, TSPAN8, CPM, RSAD2, NMU, AMMECR1, MECOM, KLF4, SLC25A13, TXNDC9, FASTKD5, XCL1, SCGB1A1, DMBT1, TEAD4, MYBPC1, LDB3, PID1, RNASET2, COL4A6, MT1E,
HSPA8, TCEAL9, PENK, MANSC1, CCL19, ID4, GSTT1, CLEC2B, TM4SF1, NPY1R, SYT1, ADIRF, FABP4, TNFRSF21, RNF128, TFPI2, CACNA2D2, LGALS3BP, MAOA, KLRB1, HMG20B, NID1, KAZN, DACH1, ST3GAL5,
PLBD1, MT1M, CREB1, CCL20, F2RL1, TLE5, CXCL6, CASP1, ABCB1, NRIP1, PLEKHA1, CCR2, CFD, CFI, CPE, REL, LMO2, P3H2, MAF, GUCY1A1, PLPP3

Down-regulated or lower (244):
ACADM, ACO1, ACSL1, ACTA2, ACTG2, AKAP11, ALAD, ALDH2, AMIGO2, AMPD3, ANKRD10, ANKRD27, ANO1, ANXA9, ARFIP1, ARHGAP29, ATP1A1, ATP6AP2, ATP6V0A4, ATP6V1D, ATP8B4, AUH, BAALC, BATF, BAX,
BGN, BLVRB, BPIFA1, CA12, CANT1, CCN1, CCN2, CCS, CD82, CDC50A, CDK14, CDK5RAP3, CDKN1B, CHAC1, CHI3L1, CHI3L2, CHL1, CHST11, CLDN10, CLNS1A, COL10A1, COL11A1, COL1A1, COL5A2, COL6A1,
COL9A3, COMP, CPT1A, CREB3L2, CRISP3, CTSB, CYB5R2, CYP1B1, CYP2E1, CYTL1, DCAF10, DEPTOR, DHCR7, DMXL2, DNAJC6, DOCK9, DSP, E2F2, EAPP, ECPAS, EFHD1, EFNB2, EIF4G3, EMC2, ENPP1,
ERAP1, ERBB3, EREG, FAM3C, FAP, FARSA, FBXL7, FOXC1, FOXO4, GAA, GALNT10, GAS1, GATM, GBP2, GLRX, GNG12, GOLM1, GPNMB, GPR37, GPR88, GRAMD2B, GRHPR, HERPUD1, HOOK2, HOXB6,
HOXC6, HP, HTRA1, IARS2, IGFBP4, IGFBP5, IGHMBP2, IGLL1, INHBA, INHBB, INSIG1, INSR, IRS2, KANK2, KIF1B, KLK6, KRT14, KRT7, KRT81, LRBA, LTF, MAN2B1, MCOLN1, MFGE8, MMP9,
MRPS16, MS4A3, MUC16, MYB, MYLK, MZB1, NBEA, NCOA2, NHERF1, NID2, NOTCH2, OGT, OLFML2B, PAEP, PALLD, PANK3, PAPSS1, PBX3, PCK1, PCMTD2, PCNA, PCP4, PDGFC, PDZK1, PEG10,
PER1, PFKFB3, PIN1, PJA2, PKM, PLAAT3, PLAAT4, PLCG2, PLEKHB1, POLG2, POSTN, POU2AF1, PPFIA1, PPFIBP2, PPIP5K2, PTGER3, PXDN, RAB11FIP1, RAB25, RABAC1, RAP1A, RARRES2, RASA1, RBM47, RCAN1,
RETSAT, RHCG, RPA3, RPL39L, RTN3, SAP30, SCD, SCRN1, SEC14L1, SEL1L, SERPINA3, SHMT2, SIK1, SLC43A3, SLC46A3, SLC75A1, SMARCA2, SMC1A, SMCO4, SMYD2, SND1, SNTB1, SORL1, SOX9, STAP1,
STAR, STK10, SULF1, SUN1, SUSD4, SUSD6, TBC1D16, TCFL5, TENT5C, TFF2, TFF3, THBS2, TIMM9, TM4SF4, TM7SF2, TMEM106C, TMEM135, TMPRSS3, TNFRSF10B, TNS3, TPM2, TPP1, TREM1, TRPS1, TTC3,
TYK2, UBE3B, UBL3, UBL5, USO1, VCL, VDR, VEGFA, WASF1, WASHC4, WDR19, WIPI1, WT1, XBP1, YTHDF3, ZBTB18, ZC3H13, ZNF266, ZNF395

Gene list: Hydroquinine
